JUND
Homo sapiens, Harmonizome dataset CM4AI KOLF21J CRISPRi Gene Perturbation Atlas

jun D proto-oncogene. The protein encoded by this intronless gene is a member of the JUN family, and a functional component of the AP1 transcription factor complex. This protein has been proposed to protect cells from p53-dependent senescence and apoptosis. Alternative translation initiation site usage results in the production of different isoforms (PMID:12105216). [provided by RefSeq, Nov 2013] (NCBI Entrez Gene Database, 3727)

Set type: gene perturbation
Association: gene-gene perturbation associations by differential expression of gene A following perturbation of gene B
Measurement: gene expression by RNA-seq

Increased expression (212):
LYL1, RGS11, ZGLP1, EXOC3L1, NR2F2, DNAJC5G, PCDHGB3, CELA3B, EIF3CL, STARD6, SDSL, MAGIX, GMNC, KNCN, MYOM3, PIWIL3, FKBP1C, AKAP3, HRG, MAEL, PLVAP, RBBP8NL, KAZALD1, USP50, BMP7,
TREM1, SLC22A16, OVGP1, LY86, AGTR1, RNF17, TPBGL, TREM2, SOX1, ZNF491, TCAF2, TNFAIP3, SHISA7, TRPV5, SLC3A1, TUB, RGPD1, ACVRL1, CHCT1, PLCH2, PTH2, DUXA, SCN2B, SERPINA10, HCRTR1,
UGT1A8, TBX15, AFM, PDZD9, SERPINA11, CD300LG, SPATA31G1, CALHM5, MINDY3, GNGT2, ALDOB, LINGO4, LTB4R2, CLDN16, SCPPPQ1, TAFA3, VXN, SOFU1, ZC3H11C, CIMIP7, C8orf90, CIMAP1B, H3-7, GLYATL1B, STPG3,
SEPTIN12, KRT81, OR6F1, COXFA4L3, GJD2, GOLGA7B, IDO2, MAG, MAGEB3, CLDN5, FOXD1, SLFN14, CCR9, SBSN, SAA2, MYL10, HTR3C, GATA3, CSF2, IL16, NPIPB8, ARMC12, C6, COX7A1, GFI1B,
TCP11X2, CIB4, PTPN7, ZPLD1, ERICH4, IRGM, ASCL5, SLC25A27, POU2AF1, GPD1, RSPH10B, C2CD4B, ALOXE3, IL10RA, TMEM132D, DUOXA1, VAX2, TCEA3, GBA3, ANKRD62, OR1B1, OPRK1, CLDN34, CRYBB3, PRR15L,
GOLGA6C, PLGLB2, DEFB134, TAF7L, CD226, IRX3, DCST1, MAPK11, CD28, CHRNB3, AIPL1, OR4D9, MYH7B, CFAP126, BMP5, ESPNL, DRC7, GALNTL5, OR52N2, ZGPAT, TPPP, OIT3, SLC22A9, OR6B1, KCNN4,
PSD2, ISL1, SOST, SNAI2, IL1B, KLK15, KCNV1, CCDC89, PNLDC1, FCRLB, PID1, MGARP, OTX1, SPTLC1, ZBTB43, EAF2, TUBA8, CDK12, KCP, SEMG1, CHD7, MICU2, CD59, TPRKB, NXPH3,
EXTL1, BTNL9, ADAD2, DMAC2, KBTBD11, CHD2, CMC2, FBXO8, HSD11B1, MELTF, PRH1, CD72, RAD9B, SRFBP1, CTPS2, GABARAPL2, ROCK1, COL26A1, NELL2, UNG, PARP12, XKR5, HDAC10, INTS9, TMEM127,
MAP4K4, AFAP1, SLC25A35, HNRNPH1, FCHSD2, PROKR2, AP2A1, PPL, ZFYVE28, SNAP23, PPCS, CAMSAP3

Decreased expression (110):
UPP2, PTP4A2, ATP5F1D, GSAP, GPR34, ZNF816, GIP, DEPDC7, NUDT18, SLC39A11, SLC22A1, CCDC92, C6orf118, CCT3, ZNF688, TIMD4, IER5L, POTEJ, PRSS36, IGFL4, BTC, SPOCK2, HLA-DRA, SEC61G, LRRC56,
CSMD3, SYCP2, HCRTR2, C11orf86, ACTG2, PARVG, MBOAT4, CCDC57, PCDHA11, TTC16, VN1R1, ACSBG2, SPHKAP, CKMT1A, CPHXL2, CRACDL, ETV3L, TEX29, FCER1G, P2RX3, PLN, KLK4, CSTA, ERICH6, XKRX,
IL21R, POLR3H, PSKH1, MUSTN1, PLCZ1, TBX10, NHLH1, VEPH1, ACSS1, CUTA, CEP126, ARFIP1, CYP4X1, HSBP1, MCF2L, SMDT1, LACC1, INTS13, TNFSF9, TRPV2, CERS3, GFRA1, NELL1, BUD31, S1PR1,
ZSCAN30, NAA30, KIAA1586, MKS1, EFHC1, MAP4K3, PSMD13, KDELR3, PRPS2, PCDH9, RASA2, OCIAD1, TMEM276, ZHX2, CHLSN, ZKSCAN5, LAGE3, PLD3, DCX, GALNS, HEY2, FYN, NIF3L1, KRT8, OSBPL5,
C1orf116, MAP2K7, RHOF, GCNT2, ZNF33A, DTL, BCAN, ZBTB4, BRCA1, PARD3
